Organism: Mus musculus (genes given as human orthologs)
Source: Harmonizome dataset RummaGEO Gene Perturbation Signatures
Set type: gene perturbation
Association: gene-gene perturbation associations by differential expression of genes across RNA-seq samples from NCBI GEO
Measurement: gene expression by RNA-seq

Decreased expression (1443):
ABCD2, ABCG1, ABHD13, ABI1, ABL2, ACAP2, ACBD3, ACIN1, ACKR3, ACO1, ACP3, ACTG2, ACTN1, ACTR1A, ACTR2, ACVR2B, ADAM10, ADAM19, ADAM9, ADAMTS4, ADCY5, ADCY6, ADD2, ADM2, ADPGK,
ADRA2B, ADSS1, AFAP1L2, AGPAT1, AHCTF1, AIDA, AK7, AKAP1, AKAP10, AKAP13, AKAP8L, ALDH4A1, ALG10, ALG12, ALKBH5, ALMS1, ALS2, AMBN, AMFR, AMMECR1L, AMPD1, AMPD3, ANAPC1, ANGEL2, ANGPTL4,
ANK3, ANKRD13C, ANKRD17, ANKRD28, ANKRD29, ANKRD44, ANKRD6, ANKS4B, ANKS6, ANTXR1, AOC3, AP1AR, AP4B1, APAF1, APBB2, APC, APLN, ARFGEF1, ARFGEF2, ARFIP1, ARHGAP11A, ARHGAP18, ARHGAP19, ARHGAP26, ARHGAP28,
ARHGAP29, ARHGAP32, ARHGAP35, ARHGEF10, ARHGEF12, ARHGEF28, ARID1A, ARID1B, ARIH1, ARL13B, ARMC12, ARMCX5, ARRB2, ASAH2, ASAP2, ASB17, ASB5, ASDURF, ASPNAT, ASXL1, ASXL3, ATAD5, ATF1, ATF6, ATG4C,
ATL2, ATMIN, ATOH7, ATOSB, ATP13A3, ATP2A2, ATP6V0A2, ATP6V0D1, ATP6V1C2, ATRN, ATXN1, ATXN1L, ATXN2, ATXN2L, AUTS2, AXIN2, B3GAT2, B3GNT4, B3GNT7, B4GALT5, BACE1, BAIAP2L1, BARD1, BATF3, BAZ1B,
BAZ2A, BBS10, BCL2L13, BCL9, BCR, BDKRB1, BEND7, BHLHE41, BIRC6, BKGD, BMAL2, BMI1, BMP2K, BMPR1A, BMS1, BNC1, BOD1L1, BPTF, BRCA1, BRD1, BRD7, BRI3, BRIP1, BROX, BRWD1,
BRWD3, BSX, BTAF1, BTBD2, BTBD8, BTG1, BUB1B, C11orf71, C1orf162, C2CD3, C2CD5, C5, C5orf15, C5orf22, C5orf52, C8orf48, CA12, CACHD1, CACNA1H, CACNA2D2, CAMK1D, CAMSAP2, CAMSAP3, CAMTA1, CANX,
CAPN11, CARD6, CARMIL1, CASK, CASKIN2, CAV3, CBFA2T3, CBX2, CC2D2A, CCDC120, CCDC14, CCDC141, CCDC171, CCDC186, CCDC191, CCDC42, CCDC47, CCDC6, CCDC85C, CCDC9, CCNT2, CCNYL1, CCP110, CCSAP, CCSER2,
CD151, CD274, CD2AP, CD3G, CD40, CD7, CD83, CDC25A, CDC25B, CDC37L1, CDH24, CDK12, CDK17, CDK5R1, CDK5RAP2, CDK6, CDKL5, CDKN1B, CDKN2AIP, CDV3, CDYL, CEBPG, CECR2, CELF1, CENPF,
CEP112, CEP170, CEP250, CEP41, CEP44, CEP57L1, CEP76, CEP78, CEP85L, CERT1, CFAP57, CFAP90, CGNL1, CHAF1A, CHD4, CHD5, CHD6, CHD8, CHDH, CHFR, CHRNB4, CHSY1, CIT, CKM, CLASP1,
CLASP2, CLCN5, CLDN25, CLIP2, CLK2, CLOCK, CLPP, CLSTN1, CMPK2, CMTM6, CNOT12, CNOT6L, CNTNAP1, CNTROB, COG1, COX4I2, CPD, CPEB3, CPEB4, CPLX1, CPNE1, CPNE2, CPNE5, CPXM2, CRABP2,
CREB3L2, CREBBP, CRHBP, CRKL, CRLF1, CRNKL1, CRYBG1, CRYBG3, CS, CSDE1, CSF1, CSNK2A1, CSNK2A2, CSRNP2, CSTB, CSTF2T, CSTF3, CTDSP2, CTDSPL, CTNNA1, CTNNB1, CTNND1, CTSC, CTTNBP2NL, CUL3,
CUX1, CXCR3, CXorf58, CYB5R2, CYLD, CYTH1, CYTH4, CYYR1, DAAM1, DAW1, DAZAP1, DBX1, DCAF1, DCAF8, DCBLD2, DCLK2, DCLRE1B, DCP2, DCTN1, DDB1, DDHD1, DDX24, DDX39B, DDX46, DDX51,
DENND11, DENND1A, DENND2D, DESI2, DGKI, DGKZ, DHX8, DIAPH3, DIP2B, DIS3, DIS3L2, DLG5, DMPK, DMXL1, DMXL2, DNA2, DNAAF10, DNAAF5, DNAJB12, DNAJC11, DNAJC13, DNASE1L1, DNMT3A, DOCK10, DOCK5,
DOK5, DOK6, DONSON, DOT1L, DRC1, DRC11, DRC11L, DSG3, DST, DSTYK, DTX2, DTX3L, DUSP7, DVL3, DYNC1I2, DYRK1A, E2F2, EBF2, ECE1, ECPAS, EDDM3B, EFCAB14, EFCAB5, EFNA5, EFNB2,
EGLN3, EGR1, EHBP1, EHD4, EHMT1, EIF2AK4, EIF4E1B, EIF4G2, EIF4G3, ELAVL3, ELK3, ELOVL3, ELOVL5, EMILIN2, EMSY, ENTPD7, EP300, EP400, EPB41, EPC2, EPHA2, EPN2, EPS15L1, EPS8L2, ERCC6L2,
ERICH5, ERN1, ERO1B, ESRP1, ESYT2, ETF1, ETNK1, ETS2, EVL, EXTL3, FA2H, FADD, FAM117B, FAM13C, FAM149A, FAM167A, FAM168A, FAM184A, FAM193A, FAM199X, FAM220A, FAM222A, FAM241B, FAM25A, FAM76B,
FANCM, FARP1, FARP2, FAT1, FBXL14, FBXO11, FBXO34, FBXO40, FBXO43, FBXO46, FBXW7, FCHSD2, FEM1B, FEM1C, FGF9, FHIP1B, FHIP2B, FHOD3, FITM2, FKBPL, FLII, FLT1, FMN2, FMNL3, FNBP1,
FNBP1L, FNBP4, FNDC3A, FNDC3B, FOXJ3, FOXK2, FOXM1, FOXN2, FOXO1, FOXO3, FREM3, FREY1, FRMD3, FRS2, FRYL, FSD2, FUBP3, FUS, FYCO1, FZD7, FZR1, GAB1, GAK, GANC, GAPT,
GAS2L3, GATAD2A, GATAD2B, GBF1, GCFC2, GCLC, GCM2, GGTA1, GID8, GIGYF2, GIT2, GJA5, GJB2, GLB1, GLCE, GLS2, GLYR1, GNAQ, GNB2, GOLGA2, GOLGA3, GOLGA4, GOLGA5, GOLGB1, GOLPH3,
GPALPP1, GPATCH1, GPATCH2, GPATCH2L, GPBP1L1, GPD1L, GPM6A, GPR156, GPR3, GPRASP1, GPRC5B, GREM1, GRHL1, GRINA, GRK2, GRK5, GRM1, GRTP1, GSK3A, GSK3B, GTF2A1, GTF2IRD1, GTPBP10, GUCY2D, H1-1,
H1-10, HADHA, HAPSTR1, HASPIN, HDAC9, HEATR1, HEATR5A, HECTD1, HECTD4, HELB, HERC2, HERPUD2, HGH1, HIRIP3, HIVEP1, HIVEP2, HMG20B, HMGCS1, HMGXB4, HMX2, HNRNPA0, HNRNPA2B1, HNRNPA3, HNRNPD, HNRNPL,
HNRNPU, HNRNPUL2, HOXA7, HROB, HS2ST1, HSDL1, HTR5A, HTR7, HUS1, HUWE1, HYOU1, ICE1, IER5L, IFNLR1, IFT140, IFT172, IFT27, IGF1R, IGF2BP2, IGSF3, IL11, IL15, IL17RD, IL18RAP, IL6ST,
ILF3, ILRUN, IMMP2L, ING5, INO80, INPP4A, INPP5A, INSM1, INTS1, INTU, IP6K2, IPO8, IQGAP2, IQGAP3, IQSEC1, IREB2, IRX5, ITGA6, ITGA8, ITPR1, JADE2, JAG1, JAG2, JAK1, JAKMIP3,
JDP2, JMY, KANK1, KANSL1, KANSL3, KAT2A, KAT6A, KAT6B, KCMF1, KCNA2, KCNAB1, KCP, KCTD10, KCTD18, KDM1A, KDM2A, KDM2B, KDM4D, KDM6A, KDM6B, KDM7A, KDR, KHDC4, KHSRP, KIAA0753,
KIDINS220, KIF14, KIF1B, KIF27, KIF5C, KIT, KITLG, KLF13, KLHL14, KLHL18, KLHL9, KLK13, KMT2C, KMT2D, KMT5A, KPNA6, KPNB1, KRT73, LALBA, LAMB1, LAMC1, LAPTM5, LARS2, LBR, LCOR,
LDB1, LDLRAD3, LEMD1, LGMN, LHB, LHX2, LIG3, LIG4, LIN28A, LIPE, LMNB1, LMO7, LNX2, LOC124904660, LONRF1, LPP, LRATD1, LRATD2, LRCH3, LRIG1, LRIG2, LRP6, LRPPRC, LRRC1, LRRC7,
LRRFIP1, LRRIQ4, LSAMP, LSM14A, LSM14B, LUC7L2, LYST, MAGI3, MAK, MANSC1, MAP3K1, MAP3K10, MAP3K13, MAP3K20, MAP3K21, MAP3K4, MAP3K9, MAP4, MAPK1IP1L, MAPK6, MAPK8, MAPKAPK3, MAPKBP1, MAPRE1, MAPT,
MARCHF6, MARF1, MARK2, MARK4, MASP1, MBD2, MBD5, MBTD1, MCC, MCCC1, MCM4, MCPH1, MCU, MDC1, MED13, MED13L, MEI1, MEPCE, METTL13, MIB2, MIDEAS, MIDN, MIEF1, MIER3, MINK1,
MIS12, MKI67, MLLT10, MLXIPL, MON1B, MON2, MORC2, MOV10L1, MPPED2, MPST, MPZL2, MRPS31, MRPS5, MRTFB, MSL2, MSRB1, MSX1, MTA1, MTSS1, MTUS1, MUC1, MUSK, MXD1, MYBL1, MYCBP2,
MYEF2, MYH11, MYL10, MYO10, MYO1E, MYO7A, MYO9A, MYO9B, MYOC, MYOZ3, N4BP1, N4BP2, NATD1, NAV1, NAV2, NBAS, NBEA, NBEAL2, NBR1, NCAPG2, NCBP3, NCDN, NCOA1, NCOA3, NCOA6,
NDFIP2, NEB, NET1, NEUROD6, NF1, NFATC1, NFE2L1, NFKB1, NFKBIA, NFKBIE, NFKBIZ, NHS, NHSL1, NIN, NIPBL, NKAPD1, NKRF, NLE1, NLK, NOCT, NOL4, NOM1, NOS1AP, NPC1, NPTX2,
NR1H4, NR1I2, NR2E1, NRDC, NRG1, NSD1, NSD2, NUCKS1, NUDT22, NUDT4, NUP153, NUP155, NUP50, NUS1, OBI1, OCRL, ODAD3, OFD1, OGG1, OLFM4, OPA1, OPALIN, OR4P4, OR8I2, OSBPL11,
OSBPL8, OTOG, OTUD4, OXR1, P4HA1, PACS2, PACSIN2, PAG1, PAIP1, PAIP2B, PALB2, PALM2AKAP2, PAN3, PARD6B, PARP11, PARP12, PARP4, PATJ, PATL1, PATZ1, PAX2, PAX3, PAXBP1, PBX2, PCBP1,
PCBP2, PCDHA11, PCED1B, PCGF1, PCM1, PCNX1, PCYT1A, PDAP1, PDCD11, PDE3A, PDE8A, PDGFB, PDZD8, PEAK1, PEG10, PELP1, PES1, PEX11A, PEX26, PGBD5, PGRMC2, PHACTR4, PHC1, PHF12, PHF13,
PHF19, PHF23, PHF3, PHKB, PHLDA1, PHTF2, PHYHIPL, PI4KA, PICALM, PIGA, PIGM, PIH1D2, PIK3CA, PIK3R3, PIM1, PIP4K2B, PIP4K2C, PIP5K1C, PIR, PITPNM2, PIWIL1, PKD2, PKMYT1, PKN2, PLAC1,
PLAG1, PLCB4, PLCG2, PLD5, PLEKHA1, PLEKHA6, PLEKHA8, PLEKHG1, PLEKHG3, PLEKHG5, PLEKHH2, PLXNA4, PMEPA1, PNISR, PNN, PNPLA7, PNPLA8, POLRMT, POM121C, POP1, POP7, POU2F1, POU2F2, PPARD, PPFIA1,
PPFIBP1, PPFIBP2, PPL, PPM1A, PPP1R13B, PPP1R1B, PPP2R5C, PPP2R5E, PPP4R2, PPP6R1, PPT2, PPTC7, PRDM16, PRDM2, PRICKLE1, PRKAR2B, PRM2, PRMT1, PROC, PROK2, PRPF38B, PRPF6, PRPF8, PRR11, PRR14L,
PRRC1, PRRC2A, PRSS56, PRSS8, PRUNE1, PSD3, PSIP1, PSME4, PSTPIP2, PTBP3, PTGES3, PTGES3L, PTHLH, PTP4A1, PTPN11, PTPN21, PTPN23, PTPN3, PTPRJ, PTPRQ, PUM2, QKI, QSER1, RAB11FIP5, RAB21,
RAB27A, RAB8B, RABGAP1L, RAD21, RAD23B, RAD54L2, RALGAPB, RAP2A, RAPGEF1, RAPGEF2, RAPGEFL1, RASA2, RASA3, RASSF3, RASSF5, RBBP4, RBL1, RBM17, RBM20, RBM22, RBM26, RBM27, RBM33, RBM38, RBPJ,
RC3H1, RCAN3, RELL1, RERE, RESF1, REV1, RGL1, RGS22, RIGI, RIN2, RIOK1, RIPK1, RIPOR1, RMND5A, RNF10, RNF111, RNF123, RNF169, RNF38, RORA, RPH3A, RPIA, RPRD1A, RPRD2, RPS16,
RPS3A, RPS6KA2, RPS6KC1, RRM2B, RRP12, RSF1, RTL5, RTN4, RTTN, RUNX1T1, RUSC2, RYK, S1PR3, SACK1C, SACS, SALL4, SAMD1, SAP130, SAP30L, SASH1, SASS6, SBF1, SBK3, SCAF1, SCAF4,
SCAF8, SCAP, SDHC, SDK1, SEC16A, SEC31A, SEC63, SELENOW, SEMA4D, SEMA6A, SENP1, SEPSECS, SEPTIN1, SEPTIN11, SEPTIN2, SESN3, SET, SETD1B, SETDB1, SETX, SF1, SF3A2, SFPQ, SFSWAP, SGO2,
SGPP2, SH2D3C, SH3BGRL2, SH3RF1, SHANK2, SHB, SHISAL2A, SHLD2, SHOC2, SHROOM2, SHROOM4, SHTN1, SIK1, SINHCAF, SIPA1L1, SIPA1L2, SKI, SKP2, SLAIN1, SLAIN2, SLAMF6, SLC12A6, SLC16A10, SLC18A2, SLC20A1,
SLC22A3, SLC22A5, SLC25A16, SLC25A23, SLC29A4, SLC2A10, SLC2A13, SLC30A4, SLC30A5, SLC33A2, SLC35A5, SLC35C1, SLC35E4, SLC38A3, SLC44A1, SLC44A3, SLC44A4, SLC45A3, SLC49A4, SLC4A3, SLC4A7, SLC7A11, SLC9A1, SLC9A4, SLCO3A1,
SLCO4C1, SLITRK4, SLMAP, SLX4, SLX4IP, SMAP2, SMARCAD1, SMARCC2, SMC1A, SMCHD1, SMG1, SMG6, SMG7, SMUG1, SMURF2, SNAPC4, SNF8, SNRNP200, SNTG2, SNX18, SNX9, SOCS6, SOHLH2, SON, SOX8,
SP1, SPAAR, SPAG1, SPAG16, SPART, SPAST, SPICE1, SPRY1, SPRY4, SPTAN1, SPTBN1, SPTLC1, SPTY2D1, SRGAP2, SRPK1, SRPK2, SRRM2, SRSF1, SRSF5, SS18, SSH2, SSR3, SSRP1, ST6GAL1, STAG2,
STARD13, STARD5, STEEP1, STIM2, STK10, STK11, STK24, STK32C, STK35, STK38, STOM, STPG1, STRN, STT3B, STXBP5, STXBP5L, STYK1, SUCO, SULF2, SUOX, SUPT5H, SUPT6H, SUSD6, SUV39H2, SUZ12,
SVIL, SYCE3, SYNE2, SYNJ1, SYNJ2, SYTL4, TAB2, TAC3, TACC2, TADA2B, TAF15, TAF4, TAGLN3, TANC2, TAOK1, TAPT1, TASOR2, TATDN1, TBC1D14, TBC1D24, TBC1D2B, TBC1D8, TBCEL, TBL1XR1, TBX3,
TCAIM, TCF20, TDRP, TEAD1, TEKT5, TENM3, TENT4A, TENT4B, TENT5C, TERF2, TERT, TET3, TEX2, TEX46, TFAP2A, TFAP2E, TFAP4, TGFBR3, TGIF2, THADA, THAP1, THUMPD1, TIAL1, TIAM1, TIAM2,
TIMM10B, TIMP4, TJP1, TJP2, TKFC, TLK2, TMBIM6, TMC7, TMCC1, TMEM131, TMEM156, TMEM169, TMEM217, TMEM229B, TMEM50B, TMEM63B, TMEM72, TMPO, TMSB10, TMTC1, TNFRSF13C, TNFRSF21, TNK2, TNKS, TNNI3K,
TNPO1, TNRC18, TNRC6B, TNRC6C, TOB1, TOGARAM1, TOPBP1, TP53INP1, TP73, TRAFD1, TRAK1, TRAPPC10, TRIM11, TRIM24, TRIM32, TRIM44, TRIM59, TRIO, TRIP12, TRNP1, TRPS1, TRPV6, TSC22D4, TSHZ1, TSHZ2,
TSLIG3B, TSPAN9, TSPYL2, TSTD2, TTBK2, TTC28, TTK, TTPAL, TTYH3, TUG1, TULP3, TWIST2, TXNIP, U2AF2, UAP1, UBA1, UBALD2, UBASH3B, UBE2D2, UBE2H, UBE4B, UBIAD1, UBL3, UBL7, UBN2,
UBP1, UBQLN2, UBR4, UBR5, UHMK1, UNC5C, UNG, UNK, UPK3A, URB1, USF3, USP1, USP10, USP19, USP24, USP27X, USP28, USP32, USP34, USP43, USP49, USP50, USP51, USP53, USP6NL,
USP7, USP9X, UTP15, UTP20, UTRN, UVSSA, UXS1, VAPB, VCPIP1, VCPKMT, VIRMA, VKORC1L1, VPS13A, VPS13C, VPS13D, VPS37B, VPS9D1, VSNL1, WAPL, WASF2, WASF3, WBP11, WDFY3, WDR26, WDR37,
WDR47, WDR48, WDTC1, WFS1, WHAMM, WNK1, WRN, WTAP, WWC1, WWC2, XIRP2, XPC, XPO4, XPR1, YAP1, YBX1, YBX2, YES1, YJU2, YLPM1, YTHDC1, YWHAE, ZBED3, ZBTB21, ZBTB39,
ZC3H18, ZC3H3, ZC3H4, ZC3H6, ZC3HAV1, ZCCHC2, ZCCHC7, ZCCHC8, ZDHHC12, ZDHHC17, ZDHHC18, ZDHHC20, ZDHHC5, ZFC3H1, ZFHX2, ZFHX3, ZFP36L1, ZFP57, ZFP91, ZKSCAN8, ZMPSTE24, ZNF212, ZNF236, ZNF280D, ZNF282,
ZNF318, ZNF407, ZNF436, ZNF48, ZNF483, ZNF593, ZNF598, ZNF628, ZNF638, ZNF646, ZNF652, ZNF667, ZNF687, ZNF750, ZNF775, ZNF839, ZRANB1, ZRANB3

Gene set: GSE102269_1_v_2_clpp_mouse
6m gv wt strain c57bl/6j oocytes passage p1 /variation wild type age 6 months (germinal vesicle) vs 3m gv ko strain c57bl/6j oocytes passage p1 /variation clpp / age 3 months (germinal vesicle) (RummaGEO, )
Study: GSE102269
Link: https://rummageo.com/term-search?q=GSE102269
